Organism: Homo sapiens
Source: CM4AI KOLF21J CRISPRi Gene Perturbation Atlas, Harmonizome

Up-regulated genes (230):
B3GNT8, MT1M, CD320, TPTE, XCL1, ACKR3, HAS1, GARRE1, ADAM18, YWHAE, MESP1, AMPD1, GPR61, IL12A, OR10A2, CMTM5, OR7D2, CRYAA, LMOD2, NGB, TUBB1, LAMP5, CPHXL, B4GALNT1, ROM1,
CA5A, CALR3, CACNG1, PCDHGA12, F9, AKAP14, STX11, DSG1, NYAP2, SLC39A14, IRGC, PIWIL1, TSTD1, VTN, TMEM190, ACSL6, MSX2, CD1D, CFAP141, SCARA3, PCDHB6, TPST2, PITX3, IRX2, BAIAP2L1,
VAMP1, RAD51AP2, DRD5, C22orf42, PEX3, SMARCE1, TRPV6, SLC5A7, FMO1, C15orf62, HEATR9, RFPL3, VCX, CCR9, SPRR2F, RASL11B, PCDHGB1, DUSP3, PDE4DIP, MAGEA4, LCN15, WDFY4, SUSD2, GANC, ALDH3B1,
LY6G6C, PSD2, PLA2G4D, CAGE1, TMEM40, CLDN16, TPSD1, P2RY6, GPR39, LDHD, TWSG1, LEP, FOXK1, TMEM100, TMEM89, C2orf66, SLC2A7, CRYGN, TMEM139, LHB, PNLIPRP2, GGTA1, HABP2, KIF2B, ABCA13,
GABRR1, RPS8, TEX101, NTRK1, MAGIX, LITAFD, NEUROD2, KLHL11, PCDHA7, OVOL1, PRSS55, WNT10B, SRARP, MATCAP2, CMTM1, PAX5, CFAP157, NLRP3, SLC6A2, PCDHGC3, ZP2, PPP1R14D, ALAS2, ALX4, CD200R1,
RUFY4, MAS1, LYNX1, MAP2K2, PRR4, ITPKA, DUSP29, PAPOLG, METAP2, SLC8A3, H2BC3, DARS2, OR52A5, ZBTB10, CDK5, RNASE11, DENND2D, PDE6A, TNFSF10, SPMIP11, DYNLRB2, BTNL2, CATSPERH, STK31, RGS4,
PPP2R5D, H1-6, LAMB4, BMP8B, ANP32A, PPP6R3, HTATSF1, LGALS2, KIF12, SLCO1B3, POTEJ, MROH2A, LCN12, C1orf105, PPP1R18, RBM15B, ITGB3, SQOR, CACNA1B, GJD2, CYP3A4, CGB7, SLC66A1, ZNF350, ZC3H11D,
ANKRD53, CHRNB2, EXOC3L4, TEX52, PECAM1, TARS2, ANKRD2, CCN6, PGBDF, NUTM2A, ELK3, TMEM119, RD3, CASS4, ACOX3, PRTN3, PRSS57, ZNF25, APOBEC4, PCDHA6, LRRC10B, CTAG2, TTC22, PCDH19, HACL1,
ZNF595, DENND6B, MYOZ2, ANGPTL7, RSPH10B2, SLC35D3, CSNK2A3, TCP11L1, GTSF1, PRR14, SLC25A45, LRFN1, LRRD1, MUSTN1, SAMD5, COL15A1, PRR35, CAPN9, ABCD2, AAR2, PDIK1L, LRRC46, CHRM4, SLC44A4, TCF21,
GPR85, HTR6, ZG16, ATXN2L, CARD9

Silenced gene: ZNF627
